BE-07-NI91_0.01uM
Homo sapiens, Harmonizome dataset NIBR DRUG-seq U2OS MoA Box Gene Expression Profiles

Dose=0.01uM, Isradipine, Calcium Channel Blockers targeting CACNA1C, CACNA1D, CACNA1S, CACNA2D1, CACNB2, CACNA1H, CACNA2D2 (Novartis, 3784)

Link: https://pubchem.ncbi.nlm.nih.gov/compound/3784
Set type: drug perturbation
Association: gene-drug perturbation associations by differential expression of gene following drug perturbation
Measurement: gene expression by RNA-seq

Increased expression (3):
RPL38, RPS29, RPS21

Decreased expression (3):
TRUB2 ALDH18A1 DNAAF5
